Organism: Mus musculus
Source: Enrichr library Aging Perturbations from GEO
Set type: genes differentially expressed between older and younger samples
Resource: http://www.ncbi.nlm.nih.gov/geo/

Up-regulated or higher (171):
8030445P17Rik, 9130022E09, 9630010G10Rik, Actg1, Aldoa, Ap2m1, Aplp1, Apod, Apoe, App, Atp5f1c, Atp5f1e, Atp5me, Atp5mf, Atp5mj, Atp5mk, Atp5pd, Atp5pf, B230214O09Rik, BC094435, Bcas1, Bsg, Hpca, Calm2, Cfl1,
Chchd2, Chn1, Cnbp, Cox4i1, Cox5b, Cox6a1, Cox6b1, Cox7a2, Cox7c, Cox8a, Coxfa4, Cst3, Ddn, Dpysl2, Drap1, Dusp1, Dynll1, Eef1a1, Enc1, Erdr1x, Fau, Fth1, Gapdh, Gas5, Gh,
Gm10221, Gm10268, Gm10269, Gm10335, Gm16374, Gm2710, Gm5526, Gm5805, Gm6402, Gm6788, Gng10, Gng3, Gpi1, Hba-a2, Hbb-b1, Hsbp1, Hspa8, Itm2c, LOC100044627, LOC100048552, LOC100505062, LOC630855, Malat1, Meg3, Mlf2,
Mmd, Mobp, Mt1, Mt3, Myl6, Nbea, Nckap1, Ndufa13, Ndufa3, Ndufa5, Ndufb7, Ndufc1, Ndufs5, Neat1, Oaz1-ps, Pebp1, Pisd-ps1, Plekhb1, Ppia, Ppp2r1a, Ppp3r1, Mbp, Cap1, Psma3, Psmb3,
Ptgds, Pttg1, Rabac1, Rpl10a, Rpl12, Rpl13, Rpl17-ps10, Rpl18a, Rpl22l1, Rpl23, Rpl23a, Rpl24, Rpl26, Rpl27, Rpl27a, Rpl3, Rpl31-ps12, Rpl31-ps17, Rpl32, Rpl34, Rpl35, Rpl35a, Rpl36, Rpl36a, Rpl37a,
Rpl37rt, Rpl38, Rpl39, Rpl4, Rpl41, Rpl7a, Rpl8, Rpl9, Rplp1, Rplp2, Rps12, Rps14, Rps15, Rps15a, Rps16-ps2, Rps17, Rps21, Rps23, Rps24, Rps25, Rps26, Rps27rt, Rps28, Rps29, Rps3a1,
Rps7, Rsrp1, Sap18b, Saraf, Sec61g, Selenow, Snrpn, Sptan1, Srsf5, Sult4a1, Syt1, Tcp1, Timm8b, Tmsb4x, Tuba1a, Tuba1b, Tuba4a, Ubb-ps, Uba52, Uqcr11, Uqcrh

Down-regulated or lower (429):
Eif5a, Necap1, Sms, Prickle2, Sncb, Kifc2, Stmn4, Jph4, Nap1l5, Cstf2t, LOC100504949, Ttc9b, Atp6v1d, Skp1, Tspyl4, Glrb, Camk2a, Gja1, Fgf13, Lhx2, Gas7, Vamp2, Oaz1, Rps6-ps2, Eef1a2,
Tmem179, AY036118, Tafa2, Syn2, Gdi2, Septin5, Hivep2, Mpc1, Ehd3, Nefl, Ctnnd2, Bhlhe22, Rph3a, Rab10, Jund, Ndfip1, Zfp365, Wipf3, Morf4l1, Klhl2, Rab11b, Atp6v0d1, Hdac11, Gap43, Mff,
Adcy1, Cyfip2, Cic, Ttr, Kcnmb4, Lrrc58, Nsf, Ppp1cb, Cyrib, Ndufs2, Tcl1b3, Camkv, Egr1, Prkcg, Sh3bgrl, Nova2, Efr3a, Mien1, BC031181, Tmcc2, Gad1, Clip3, Ywhag, Ptov1, Neurod6,
Kifap3, Ndrg2, Ranbp9, Cyp46a1, Smim13, Hk1, Trim2, Stxbp1, Ndufb5, Cdk2ap1, Slc22a17, Adgrl1, Zbtb18, Kdelr1, Cdh2, Calr, Fus, Med16, Eif3i, Atl1, Prkcb, Ctxn1, Tubb2a, AW046287, Arhgap44,
GM3601, Trim32, Tmem59l, Nell2, Pltp, Cox5a, Ppp2ca, Taf9-ps, GM19420, Slc24a3, Fbxl16, Rtn3, Ap2a1, Ddit4, Chd3, Ckb, Rap1gds1, Ncdn, C030034E14Rik, Basp1, Actr3b, Napb, Adgrb2, Eif1b, Clta,
Cadm4, Cplx2, Atxn7l3b, Fam171b, Pomp, Rnu7, Tcf4, Ptp4a2, Slc25a23, Prmt8, Neurod1, GM19550, Unc80, Mrtfa, Hnrnph2, Dctn3, Slc30a3, Epn1, Paics, Snph, P4htm, Psmb4, Septin7, Ptms, Mgll,
Sdhb, Cnih2, Shc3, Map1lc3a, Eid2, Ttyh3, Rhob, Nr2f1, Kctd13, Prrt1, Tmem50a, B4galt6, Itpka, Atp6v0e2, Dstn, Sar1b, Zcchc18, Lmo4, Suclg1, Pcbp1, Gnao1, Pcdhga10, Fam131a, Dkk3, Mink1,
Cdk5r1, Ldhb, Nfix, Amph, Dnajb9, Stum, Pgrmc1, Gpr162, Tspan3, Cadm1, Dlgap1, Rnf11, Cacnb3, Gsk3a, Atp1b2, Rab6a, Syt7, Spock2, Gm3150, Eid1, Slc24a2, Mat2b, Rab15, Rab6b, Syt11,
Ccn3, Klf16, Arl8a, Git1, Vdac3, Cmip, LOC100503721, Rasgef1a, Gstm5, Itm2b, Rimbp2, Hpcal1, Thy1, Golga7, Mapt, Npdc1, Atp1a3, Rpl13a, Mdh1, Scamp1, Ociad1, Rgs7bp, Ptn, Coro2b, Nrsn1,
Eml2, Iscu, 2310022B05Rik, Pcsk1n, Bex3, Igsf8, Rtl8a, Tmem130, Frrs1l, Plpp3, Pdxp, Prkaca, Caly, Sv2a, Rims1, Rad23b, Necab2, Rab3a, Pnma8b, Cct6a, Cycs, Ube2e3, Thra, Ndn, Cd47,
Celf4, Eif4g2, Gm12191, Phyhipl, Ywhab, Sparcl1, Pls3, Stk25, Sumo2, Mal2, Gabarapl1, Fam163b, Nrgn, Cygb, Dhx15, Shisa4, Sumo3, Eif1, Lrp11, Tceal9, 2610002J23Rik, Dlgap4, Atp6v1a, Rasl10b, Wipf2,
Slc1a2, Crym, Sptbn2, Arpc2, Gabrb1, Pisd, Gabra5, Ina, Gabbr1, Nalf1, Atxn7l3, Msl1, Slc17a7, Dctn2, Gm13430, Eef2, Dgkg, Calm1, Srm, Csde1, Vgf, Plcxd2, Pacsin1, Actn4, Aco2,
Trappc6b, Slitrk5, Gpd2, Ptma, Oxct1, Khdrbs3, Arhgap33, Rtn1, Tma7, Itfg1, Hnrnpk, Ywhae, Mapk3, Dlgap3, Tmem151a, Klf9, Ywhaq, Shank3, Gabra1, Polr2m, GM19558, Cbx6, Ptprn, Ccni, Psmb7,
Ndufb6, Lancl1, Slc25a22, Prdx2, Wfs1, Abhd17a, Magee1, Rab5a, Snrnp27, Gnai2, Selenop, Map1a, Set, Atp6v0c, Arhgef9, Serpine2, Ube2e1, Sparc, Scg2, Sez6l2, Ndufb11, Ap2b1, Ptk2b, Eno2, Olfm1,
Camk2n2, Nlgn2, Tubb2b, Rnf208, Pura, Tmbim6, Mef2c, Mob4, Atp1a2, Elmod1, Mettl9, Apba2, Pcbp4, Uqcrc1, Bex1, Flywch1, Grm5, Scn1b, C1ql3, Pcdh19, Purb, Tmem147, Mras, Efnb3, Sowaha,
Glyr1, Dcaf12l1, Tomm20, Pink1, Zc3h7b, Nuak1, Acsl5, Fez1, Atp5pb, Snap25, Ank, Tceal3, Palm, Maged1, Synpr, Rcn2, Apbb1, Yaf2, Macroh2a1, Plp1, Morf4l2, Cpne6, Uqcrc2, Myl12b, Psap, Mtch1,
Cadm3, Nptn, Caln1, Ywhah, Tubb4a, Hsp90aa1, Ly6h, Ndrg3, Dynll2, Wbp2, Syn1, Dtx3, Psd, Snx2, Arxes2, Nicn1, Dzank1, Pld3, Trappc2, Atp5mc3, Phyhip, Hdac5, Foxg1, Gdi1, Dnaja1,
Rbfox3, Camta2, Ube2ql1

Set: Mouse hippocampus 4 months vs 9 months GSE48911 aging:381
Study: GSE48911
